Organism: Homo sapiens
Source: Enrichr library LINCS L1000 Chem Pert
Set type: genes differentially expressed after treatment with a drug or compound
Resource: https://clue.io/

Up-regulated or higher (93):
NPEPL1 PLS3 DYNC2LI1 RIMS2 PRPF18 GLO1 PLVAP SLC38A6 AKR1C3 BBX CEP76 NUDT7 MEAK7 VCAN CNPPD1 SPPL2B SIKE1 SLC30A10 SRGN RNASEH2A LRTM1 PLSCR2 CD86 KCND3 ATP2C1
SPN PODXL POP5 GDI2 CPD SRC SQLE SLC29A1 SLC35E2A PGGT1B SOD2 SERPINB13 SNAPC3 HDGFL3 CDK1 OGT RFX1 PLOD2 HSPA13 POLR2J ITFG2 CDC42EP1 POLR3F PPP1R14B CD320
PKLR SYNRG PAPPA2 PLP1 RPL18 PLXNA1 ABCC3 CD8A PRKX REEP4 BMAL1 SLC17A2 RPL31 SLC22A1 SLC38A7 SRPK3 PLXDC1 EPS8L1 HMOX1 CDC42BPA TANK ECHDC1 ASRGL1 SERPINB3 ITCH
BMP7 RPA1 FOXM1 PLSCR4 SOX11 ERC2 ADH5 PRX ELK4 PLEKHH3 RFPL2 DSP RREB1 SPINK2 PLXNB1 CRY2 SLC22A5 SSTR3

Down-regulated or lower (46):
- ZNF83 (zinc finger protein 83)
- ANXA10 (annexin A10)
- B9D2 (B9 domain containing 2)
- ACSBG1 (acyl-CoA synthetase bubblegum family member 1)
- NOS3 (nitric oxide synthase 3)
- FBN1 (fibrillin 1)
- GCAT (glycine C-acetyltransferase)
- ATP2B1 (ATPase plasma membrane Ca2+ transporting 1)
- APBB2 (amyloid beta precursor protein binding family B member 2)
- RENBP (renin binding protein)
- DSCR4 (Down syndrome critical region 4)
- C1orf21 (chromosome 1 open reading frame 21)
- EHMT1 (euchromatic histone lysine methyltransferase 1)
- DHRS2 (dehydrogenase/reductase 2)
- ABR (ABR activator of RhoGEF and GTPase)
- ANXA11 (annexin A11)
- ARHGAP25 (Rho GTPase activating protein 25)
- VIPAS39 (VPS33B interacting protein, apical-basolateral polarity regulator, spe-39 homolog)
- CYP1B1 (cytochrome P450 family 1 subfamily B member 1)
- AFF1 (ALF transcription elongation factor 1)
- DRAM1 (DNA damage regulated autophagy modulator 1)
- ERBIN (erbb2 interacting protein)
- PTGER4 (prostaglandin E receptor 4)
- ST8SIA3 (ST8 alpha-N-acetyl-neuraminide alpha-2,8-sialyltransferase 3)
- ASAP3 (ArfGAP with SH3 domain, ankyrin repeat and PH domain 3)
- CTAGE11P (CTAGE family member 11, pseudogene)
- AAGAB (alpha and gamma adaptin binding protein)
- MTCL1 (microtubule crosslinking factor 1)
- BBIP1 (BBSome interacting protein 1)
- CLDN7 (claudin 7)
- ZNF821 (zinc finger protein 821)
- GZMK (granzyme K)
- RPP38 (ribonuclease P/MRP subunit p38)
- AURKA (aurora kinase A)
- KIF14 (kinesin family member 14)
- DOCK5 (dedicator of cytokinesis 5)
- BMP7 (bone morphogenetic protein 7)
- EDEM3 (ER degradation enhancing alpha-mannosidase like protein 3)
- NFE2L2 (NFE2 like bZIP transcription factor 2)
- COL8A1 (collagen type VIII alpha 1 chain)
- ATG3 (autophagy related 3)
- ILK (integrin linked kinase)
- NPAS2 (neuronal PAS domain protein 2)
- BLNK (B cell linker)
- CCL5 (C-C motif chemokine ligand 5)
- CHD8 (chromodomain helicase DNA binding protein 8)

Set: CPC001 PC3 6H-pdgf receptor tyrosine kinase inhibitor i-10.0
